FGFR3 knockdown 96h A549
Homo sapiens, Enrichr library L1000 Kinase and GPCR Perturbations

Set type: genes differentially expressed after knockdown, knockout, mutation or overexpression of the named gene
Resource: https://clue.io/

Up-regulated or higher (300):
A4GNT, ACVR1B, ADAM18, ADAMTS7, AFF2, AKAP8L, AMBRA1, ANXA2P1, AP1B1, AP3B1, AP5Z1, ARHGAP1, ARHGAP26, ARHGEF12, ASCC2, ASMT, ATP2B3, AVP, BCAS1, BCAT2, BEAN1, BMAL2, BMP8B, BORCS8, BRSK2,
C2orf72, C8A, CA5B, CCDC22, CCDC30, CCDC93, CDK10, CDK5R2, CDKL1, CDKL3, CEACAM4, CELSR3, CENPI, CEP250, CFHR2, CHCHD7, CLCNKB, CNTNAP1, CORO7, CRYAA, CSN1S1, CSNK1G1, CTDP1, CTIF, CTPS1,
CYP19A1, CYP7B1, CYTH1, CYTH3, DAB1, DDX23, DIAPH3, DLG4, DLX4, DOHH, DTNA, DTNB, E4F1, ECE1, EEA1, EEF1A1, EHD1, EHD3, EIF4ENIF1, EIF5B, ELMO2, EML3, ENGASE, ERC1, EVI5,
EVX1, EXTL1, EXTL3, FAM110B, FER1L4, FKBP6, FOXP3, FSTL4, GABARAPL3, GAPDH, GAS8-AS1, GCK, GCKR, GIPR, GJB5, GNAT1, GOLGB1, GOSR1, GPR132, GPR157, GRIA1, GRIA3, GRIA4, GRIK2, GRIN2C,
GRM7, GRTP1, GUCY1A2, HAS2, HCG4, HDAC6, HIP1R, HNMT, HSPB1, HUWE1, IFNA7, IFNB1, IGBP1, IGHV5-78, IGSF9B, IKBKB, IKZF2, INSRR, IQCC, IQCE, KDM4A, KIAA1549L, KIF26B, KIR3DX1, KLC2,
KLHL29, KPNA6, KRT19P2, KRT37, KRT81, L3MBTL1, LIMK2, LOC100131825, LPCAT4, LTB4R2, LTF, MACO1, MADCAM1, MAP4, MAPK11, MAPKBP1, MARK2, MBD2, MCM3AP, MEGF8, METTL2B, MIEF1, MIF, MKRN3, MMP20,
MMP27, MPIG6B, MRE11, MRTFA, MYCL, MYL9, N4BP2L1, NALF2, NCLN, NEUROG3, NFYC, NOL12, NUDC, OGFOD3, OR10H2, OR1E1, OSBPL7, PAPPA, PAPPA2, PAWR, PAX7, PCBD1, PDCD1, PDE7B, PDHA1,
PDK2, PES1, PHF24, PIGN, PKD2L2, PLA2G2E, PLA2R1, PLEKHG3, PLEKHG6, PMS2P3, POMT2, POU2F2, POU3F3, PPARA, PPP1R12A, PPP2R5B, PPP6R2, PQBP1, PRDM13, PSD, PSG2, PTMS, PVT1, RAB2A, RANBP3,
RARB, RAX, RBM10, RBM19, RBM6, RERE, REXO4, RFPL1S, RFX1, RFXAP, RMC1, RND2, RPL24, RPL3, RPL30, RPL6, RPS18, RPS24, RPS29, RPS3, RPS4X, RPS6, RUFY3, SAA3P, SACK1E,
SAP18, SARDH, SCIN, SCRN3, SEMA7A, SERGEF, SERPINA10, SETX, SFSWAP, SIGLEC8, SIX5, SLC12A9, SLC2A4, SLC2A8, SLC35C1, SLC38A12, SLC39A9, SLC68A1, SMAD4, SMG6, SMUG1, SNIP1, SNRNP70, SNTB2, SOS2,
SP100, SP3P, SPIDR, SPTLC3, STS, STX17, SUGP2, SUPT6H, SUPT7L, SYN3, TAF1, TAF6L, TFCP2L1, TFIP11, TLX3, TMEM212, TMEM59L, TPST1, TPT1, TRAK1, TRIM3, TRIM62, TRIT1, TRMU, TTC21B,
TTLL3, TUG1, UBC, UPF1, UPK3A, USP5, VPS53, WDCP, WDR7, WSCD2, YIPF1, ZBTB7A, ZCCHC2, ZFP36L1, ZNF221, ZNF224, ZNF287, ZNF34, ZNF460, ZNF549, ZNF550, ZNF787, ZNF79, ZP2, ZRSR2

Down-regulated or lower (300):
ABI2, ACOT11, ACR, ADAM30, ADAMTS8, ADARB2, ADCYAP1R1, ADM2, AGRP, ALX4, AMOT, ANGPTL7, ART1, ATF6B, ATP8B2, B3GALT5, BCL9, BRME1, CABP2, CACNG1, CACNG5, CACYBP, CADM4, CCAR2, CCDC87,
CCNT2, CD226, CD84, CDKL5, CDX4, CENPM, CHRNA10, CHRNA4, CHRND, CNOT9, COQ7, CRACDL, CRHR1, CRYBB2, CRYGA, CTAGE11P, CTC1, CYP2A7P1, DCAKD, DCLK2, DDX50, DGCR6L, DLK2, DNAJB12, DOC2A,
DXO, E2F3, EDA2R, EFNA5, EFR3B, EGOT, ELK4, ENTPD7, ERBB3, ESRRB, F2RL3, FAM153A, FBXO24, FCN2, FGF16, FGF22, FGF23, FLJ13224, FLJ20712, FOXD2, FOXE3, FOXL1, G6PC2, GABRQ, GABRR2,
GFER, GJA8, GLE1, GLRA1, GMEB1, GNAI3, GPATCH4, GPR32, GPR45, GPR68, GRIK1, GRK2, GTF3C4, GUCA1B, GUCY1B2, H2AP, H2BC15, H2BC3, H3C7, HBS1L, HIVEP3, HNRNPAB, HOXA6, HOXB8, HOXD12,
HPS1, HTR1A, HTR1D, HTR4, HTR7, IAPP, IBA57, IGLV6-57, IL12RB1, IL17A, IL17RC, IL9R, IRS4, KCNA4, KCNH1, KIAA1654, KIF25, KIR2DL1, KLHL1, KLHL22, KLK15, KPLCE, KRT83, KSR1, LBX1,
LENEP, LILRA6, LILRP2, LIMK1, LINC01558, LINC01565, LMAN2, LOC100129648, LOC100131298, LOC100134713, LOC100287483, LOC100506571, LOC145678, LOC400084, LOC729799, LPAL2, LRIT1, LRRC36, LRRN2, LSM5, LY6G6E, MAGEC2, MAP3K10, MATN1, MEGF6,
MGAT3, MKRN7P, MLYCD, MOGAT2, MOS, MTHFR, MTMR10, MTMR8, MTNR1B, MTSS2, MUC8, MXD3, MYBPC3, MYCNOS, MYH15, MYNN, NAA80, NCAPH2, NCR2, NEU3, NEUROD4, NEUROD6, NMUR1, NOCT, NOP14-AS1,
NOS2, NPHP1, NR2E3, NR6A1, NUDT21, NUDT7, NUP54, OAZ3, OCLM, OPN1SW, OPRD1, OPRM1, OR10C1, OR1F1, OR2F1, OR2H1, OR5I1, PAICS, PAX1, PBOV1, PCDHA2, PCDHGA3, PCDHGA9, PCIF1, PDE6B,
PDS5A, PFKFB2, PFKFB4, PFN1, PGAM1, PGK2, PHF7, PHGDH, PLAAT2, POU3F4, PPFIA2, PPIL6, PPP1R2C, PPP1R37, PPP2R5C, PPP3CB, PPY, PRDM9, PRKACG, PRPF38B, PTGDR2, RALGAPA1, RANBP1, RER1, RGR,
RGSL1, RHEB, RHO, RPL13, RPL15, RPS28, RSPH6A, SCAND2P, SENP6, SGF29, SHOX, SIAH1, SLC18A3, SLC1A7, SLC24A1, SLC66A3, SPACA1, SPART, SPATA31F2P, SPCS3, SRP9, SSTR5, SSX5, SUZ12, SYNGR4,
SYT12, TAAR3P, TAL1, TAS2R3, TAS2R8, TBX10, TBX5, TCP10L3, TEX13B, TEX28, TFDP3, THUMPD1, TIAL1, TNP2, TNXB, TOE1, TOM1L2, TONSL, TP53AIP1, TRAV8-3, TRBV10-2, TRIM48, TRIM5, TRMO, TSNAXIP1,
TSSK1B, TSSK2, TUB, TUBGCP2, TULP1, UBA52, UBIAD1, UBTD1, UCP3, USP33, WDR55, WDR59, WNT6, WNT8B, WRNIP1, ZBTB14, ZC2HC1C, ZFHX2, ZNF276, ZNF292, ZNF385D, ZNF446, ZNF484, ZNF639, ZSCAN12
